Organism: Homo sapiens
Source: Enrichr library L1000 Kinase and GPCR Perturbations
Set type: genes differentially expressed after knockdown, knockout, mutation or overexpression of the named gene
Resource: https://clue.io/

Up-regulated or higher (300):
AANAT, ABCB11, ABCC6, ACOT11, ACTL7A, ACTR8, ADAM29, ADAM30, ADGRE1, ADM2, AGFG2, AKT2, ALKBH4, ALX4, AP4S1, APOC4, ARHGAP45, ARHGEF38, ARID3A, ATXN3L, B3GALT5, BAIAP2, BBIP1, BCAM, BCL2L11,
BLOC1S1, BMP10, BMP3, BTG4, C2CD2L, CACFD1, CACNG2, CATSPERG, CBX8, CCL16, CCT8L2, CDH20, CDON, CFAP410, CHM, CHRD, CHRNA1, CIRBP, CLSPN, CNOT4, CNTN5, CPS1-IT1, CREM, CRYBA1, CRYGA,
CSF1, CSF2, CTAGE11P, CYLC1, DALRD3, DBF4B, DCTN1, DHX34, DLGAP1, DNAJA4, DOCK6, DUSP14, DUSP21, EEF1A1, EFCAB11, EFNA2, EGR1, ELP6, EN2, EPB41L4A, EPHB2, EPPIN, EXOC7, EXT1, FAABTP,
FAM182B, FAM215A, FOXD3, FOXN3-AS2, FRAS1, FRMD1, FSCN3, GABRG2, GABRQ, GADD45GIP1, GAGE1, GAS8-AS1, GCM1, GCNT4, GFER, GIPR, GLUD2, GOLGA8G, GOSR1, GPR31, GPR39, GPT, GRID2, GRIK3, GRIK4,
GRIP1, GRK4, GRM1, GTF3C2, GTF3C5, GUCA1B, GUCY2D, HAO1, HCG4B, HCG9, HCRTR1, HDAC6, HDC, HES2, HPX, HSD17B1, HSD17B3, HTT, HYAL3, IDUA, IL17A, IL2, INPPL1, INSIG1, INSL6,
IRGC, KCNE1, KIAA1661, KIF25-AS1, KIR2DL1, KISS1, KLHL35, KPNA1, KRT12, LGALS13, LHX5, LIG3, LMTK2, LOC100130354, LOC145678, LPL, LRAT, LRIT1, LRRC3, LRTM1, LY6G5C, MAFB, MAGEB1, MAGEC2, MASP2,
MCRS1, MED18, MELK, MGAT4A, MGMT, MIP, MLLT1, MLNR, MTSS2, MTUS2, MYF5, MYL4, NCR2, NDST1, NF1, NKX3-2, NLE1, NOP14-AS1, NPBWR2, NR6A1, NRF1, NRL, ODAD2, OMP, OR1A2,
OR7E19P, OTOF, OVOL1, PACS1, PAX3, PCDHB12, PCDHB6, PCDHB8, PCDHGA11, PCDHGA3, PCDHGA8, PCDHGB6, PCIF1, PDE6H, PDE7B, PDGFB, PDHA2, PIK3C2B, PITPNM3, PIWIL2, PKNOX1, PKNOX2, PLEKHA6, PLEKHG6, PLEKHH3,
PLSCR2, PLXNB1, POFUT2, POU2F1, POU3F4, PPP1R2C, PPP2CB, PPP2R5A, PRDM5, PREX2, PRKG1, PSKH1, PSMC2, PTMS, PURG, PVT1, PYY, RAB4A, RAB6A, RAD51D, RAPSN, RARA, RASAL2, RBM12B-AS1, RBM19,
RBMXL2, RBMY2FP, RGS11, RGS12, RIMS1, RPGRIP1, RREB1, RS1, RTN2, SBNO2, SELL, SERPINA10, SH3GL1, SHH, SLC13A4, SLC1A6, SLC30A10, SNTG2, SORCS3, SPAM1, SPOUT1, SPRING1, SPRR2B, SRF, SSTR1,
SYDE1, TACR1, TACR3, TADA3, TAF4, TAF6, TAF7L, TAS2R13, TECTA, TEDC2, TEF, TELO2, TEX13A, TFDP3, THPO, TIPARP, TLL1, TMEM115, TMEM94, TMOD2, TNFRSF4, TNFRSF9, TNK2, TNR, TP53BP2,
TRPM6, TSBP1, TSSK1B, TSSK2, TTC31, TTPA, TUBGCP2, UBE2B, UBE2O, UNKL, USP2, VAPB, VAX2, VPS16, VPS50, WDR33, WSCD2, XCR1, ZNF287, ZNF3, ZNF343, ZNF362, ZNF44, ZPBP, ZPR1P1

Down-regulated or lower (300):
ABCB9, ABCD4, ADAM20, ADCK2, ADM, ALOXE3, ANKRD26, AOC2, AOC4P, APPBP2, ARHGAP26, ARHGEF15, ARL2BP, ASB1, ASMTL-AS1, ATP6V0A2, BCL2L10, BNIP3, BORCS8, BRD7P3, BRF1, BTF3, BTN1A1, C14ORF56, CACNG5,
CADM4, CALCR, CASC3, CCL25, CCNB1, CD300A, CDC14A, CDK11A, CDK13, CDK5R2, CDKL1, CDKL5, CEP192, CHRNA10, CHRNB2, CHRNE, CIITA, CLCN1, CMC4, CNTN2, COPS7B, COQ7, CRACDL, CRKL, CSGALNACT2,
CTC1, CYP2U1, DCLK2, DDAH1, DDB2, DELEC1, DHX58, DIAPH2-AS1, DLX6, DMC1, DOCK5, DPYSL4, DRD4, EDRF1, EFL1, EFR3B, EGOT, EMC9, EML2, ENOX2, EPM2A, ERICH1, ETV4, EWSR1, FAF2,
FAIM2, FAM3A, FANCA, FBXO22, FCGR1A, FEV, FKBP4, FSTL4, FUT5, FUZ, GABRG3, GAPDH, GCK, GDI1, GLP1R, GPR21, GPR4, GPR50, GRK6, H2BC11, H2BC12, H2BC15, H2BC3, HAAO, HAND2,
HIF1AN, HLA-DRB6, HMGXB3, HOXB2, HOXD9, HTR1A, HTR1F, HTR5A, HYAL4, IARS2, IDE, IFNA10, IFNA2, IFNA6, IKZF4, INKA2, INSRR, INTS14, KCNA2, KCNA4, KCNAB3, KCNC2, KCNC4, KCNJ14, KCNJ4,
KCNV2, KDM4C, KIF5A, KLF8, KLHL1, KRT18, KRT19P2, KRT32, KRT33B, KRT84, KRTAP1-3, KRTAP5-9, KSR1, LAMA1, LCOR, LILRA1, LINC00339, LMAN1L, LOC100130331, LOC100130741, LOC100288594, LOC202181, LOC646934, LONRF3, LPGAT1,
LRRC40, LTB4R, LZTR1, MAG, MAN1A2, MAPK11, MAPK8IP1, MBL1P, MGAT5, MOSPD2, MPP2, MTMR10, MTMR9, MTNR1B, MTOR, MYBBP1A, MYRF, NBR2, NCAPH2, NECTIN1, NEU2, NEUROD6, NGB, NOC2L, NPR3,
NPY2R, NSDHL, NT5M, NUDCD3, NUDT7, OCM2, OR12D2, OR1F2P, OR2J2, OR52A1, OTUD7B, PCDHB1, PEG10, PFKFB2, PLAAT2, PLCB3, POU3F1, PPFIA2, PPIB, PRDM16, PRDM2, PRDM9, PRMT8, PRR3, PRR34,
PRSS53, PSORS1C1, PYGO1, R3HDM1, RAN, RDH8, RECQL5, REEP2, REG1CP, RGCC, RGS6, RGSL1, RIMS3, RND3, RPA4, RPL23A, RPL7, RPLP1, RPS16, RPS6, RRP1, RUFY3, RUNX2, S100A5, S100G,
SAFB, SCAMP1, SCAND2P, SCCPDH, SCNN1D, SCNN1G, SDK2, SERGEF, SIGLEC8, SIRT4, SIRT5, SLC12A4, SLC18A1, SLC18A3, SLC28A1, SLC30A4, SLC66A3, SLC6A2, SLC7A5, SLIT3, SMAD9, SMIM2, SMIM8, SP3P, SP4,
SPIN2A, SRPK1, SRRM1, STAT5B, STK38, STMN3, STX2, SUPV3L1, SYT12, SYT5, TACR2, TAPT1, TAS2R16, TAS2R7, TBCD, TBX10, TBX2, TBX6, TCL6, TFAP4, TFEB, TMEM209, TNFSF12, TRAV8-3, TRIB3,
TRIM48, TRPC4, TXLNG, UBIAD1, ULK2, UNC5C, UPK3A, USP22, VPS13A, VPS13C, VPS53, XPC, YWHAH-AS1, ZBTB14, ZBTB7A, ZBTB7C, ZIC4, ZNF280B, ZNF345, ZNF550, ZNF614, ZNF669, ZNF771, ZNF813, ZNF839

Gene set: EPHB4 knockdown 96h HCC515
